USP20
Homo sapiens, CM4AI KOLF21J CRISPRi Gene Perturbation Atlas, Harmonizome

Up-regulated genes (225):
UTS2, NEUROG2, TUBA4B, PCK1, CYP4B1, TMEM68, NR2F1, SLC5A1, SLC28A2, C2orf78, C16orf82, NXPH4, OR52N4, NHP2, CFAP47, CD8A, P2RX1, HIF1AN, TRIM7, ICAM2, EXTL1, HBE1, MAGEB17, SIAH3, LZTS3,
RNF148, TAS2R1, ENDOU, PCDHGC4, FNDC8, TMEM217, APOA5, RSAD2, ABCA13, ATOH8, SIX3, LOC114841035, RFNG, GCLC, FOXP3, GCM1, CCR4, TEKT1, RBBP8NL, ZNF467, ABCA4, NICOL1, LUZP2, RBM48, SLC2A7,
H2BW2, SIGLEC9, ISLR, LRRC63, ATP1A4, SLC2A13, PMP2, NXPE1, JCHAIN, KCNJ1, PAMR1, OR13G1, RNF222, RAD51AP2, FIBIN, PMPCB, DNAH8, FAM228A, ALX4, POU4F1, FIMP1, TPBGL, SLC9C2, CATIP, TEX38,
HSD17B10, SLC12A5, DUSP7, TVP23C, OR6F1, ADAM18, EGFL6, DMRTC2, SMIM35, DMRT3, OTUD6A, MYADML2, NR1I3, LIX1, C1QTNF9B, LTBP2, FPR2, SSTR5, CORO6, SPDEF, IFT74, UNC5A, CEP295NL, ARHGAP19, CD14,
KCNE4, ATP1B3, S100A1, GJB6, IL22RA1, THEMIS, ZPLD1, CIMAP1C, ANXA10, KCNA1, BDKRB2, ARMH2, FAM180A, ACSM5, ARC, D2HGDH, FAM90A1, ACY3, ADTRP, LTB, LEAP2, TRPM2, DDX51, NPPB, ZNF860,
CSNK2A3, GPR19, HBG1, GPR183, ANP32E, KCNS1, IMPG1, IL17B, ZNF888, HYCC1, EMILIN1, ZNF80, SAMD15, EOMES, SLC39A12, COL4A5, GLYATL3, LHX2, DUXB, TMEM276-ZFTRAF1, IDI2, LAMB4, PF4V1, OR56B2, NDUFAF7,
ANXA13, GABRA4, ADRA1B, PKIG, C3orf22, CATSPERD, MS4A13, MYO1G, ST6GALNAC2, PCNX1, ABRA, TP53AIP1, OR51L1, SMYD1, DKK1, C17orf107, GNA14, SPACA7, SLC16A6, VCPIP1, GALNTL5, RNASE6, PDCD1LG2, COG1, KL,
GALP, DIAPH3, H2AC21, FOXE1, HMGCS2, OR51M1, GPX2, TAS2R46, KRTAP7-1, IDO2, CCL1, OR9H1, ACTL10, IL18RAP, ZNF726, ZNG1E, F2RL3, ZNF556, EBF4, UBQLNL, C9orf50, CFP, VCX3B, CLSTN3, TTC36,
SP5, OR6B1, SLC17A6, SYT13, CCIN, INSRR, IFITM5, SV2B, SEMA3A, AKR7L, POLR2B, H3C14, SUFU, OR5A1, GABRA1, ABCD4, H4C14, PDF, GAD1, HDDC2, GMCL2, GUCA1B, PPY, C6orf58, PAX2
